Gene list: SLC50A1
Species: Homo sapiens
Database: Harmonizome dataset LINCS L1000 CMAP CRISPR Knockout Consensus Signatures
Description: solute carrier family 50 (sugar efflux transporter), member 1.  (NCBI Entrez Gene Database, 55974)
Link: https://ncbi.nlm.nih.gov/gene/55974
Set type: gene perturbation
Association: gene-gene associations by differential expression of gene A following perturbation of gene B
Measurement: gene expression by L1000 assay

Increased expression (250):
ISG15, XIC, SCGB2A2, IFI27, KRT14, MX1, AREG, JMJD6, IFIT1, USP7, IFI44L, SYNGR3, TUBB2A, ATF3, HERC6, TFPI2, IER5, APOD, PEG10, RFTN1, IFIH1, GPM6B, NVL, TUBB2B, SCGB2A1,
EGR1, PLA2G4C, CXCL13, BIRC3, CCNA2, TAC1, PHLDA1, GEM, TNFAIP3, ISG20, RGS1, OAS1, IFI6, NPIPB3, HBEGF, KLF6, DCHS1, CD52, NEFH, AMIGO2, LAMC2, GAPDH, SAMD4A, EGR2, OAS3,
IRF7, STK10, MCL1, SLC20A1, BEX1, MAP9, MYO6, MRPS16, FTH1, TNFRSF10B, HSPH1, PPIF, THBS1, CDKN1A, IGF2BP2, ZNF721, PAPSS2, PTHLH, CDH1, PHLDA2, UQCRH, RELB, DEGS1, IL7R, FBXW12,
EGR3, TGFA, NPTX2, PFDN2, ABCA12, NAP1L2, SCGB1D2, CXCL2, TUFT1, HMGCS2, SP110, MMP9, NOP56, SOX10, INHBA, GPRC5A, TNFRSF12A, MAP1LC3B, LCK, BTG3, SWAP70, IFIT3, CDV3, NRIP3, HSPA1A,
NTRK2, SEMA5A, PXDC1, RAB11FIP1, KRT7, CALML5, ELOVL1, JAG1, ANXA1, ATP8B1, UPP1, BCAS1, AKIRIN1, BTG1, GAREM1, ITGAV, ALOX15B, PELI1, HSPA2, PIP, ALCAM, IPO13, RBM34, RET, CCL19,
MIR22HG, XPNPEP1, GADD45A, POLR3G, ZNF160, DHRS2, WBP4, TEX10, PBX3, AZGP1, MICAL2, STAT1, NAP1L1, DDX21, SAT1, FKBP11, ADAM8, PMP2, SEC62, PLAUR, LAMB3, ECM1, TARP, NKX2-1, MAP7D1,
MAP4K4, CLDN8, LGALS3BP, TNIP1, RASGRP3, ANKRD11, PPP1R9A, IFRD1, DDIT3, PUF60, HMOX1, ABCA8, PSAP, TIPARP, TMEM255A, RTN1, SGCE, COCH, NDE1, TES, HSPA6, SP100, PSMA7, PLS3, MKNK2,
ANO10, CCN2, PAWR, PLP1, TSPAN15, RHBDF1, SCG5, S100A10, SHB, FRMD4A, PIK3IP1, BASP1, TNFRSF17, TIMM13, CD79A, KIF1A, NOTCH2NLA, GPR137B, GREM1, BMP2, INPP4B, SPIB, FTSJ3, MYO1E, IST1,
POU2AF1, GTF2H3, SLC44A1, FGFR1, FOSL1, CR2, IP6K2, BPHL, TAP1, KARS1, HAUS2, NR4A1, DIPK1A, RRAD, HOMER1, ADGRG2, SLAMF1, NKX2-2, EIF1AX, ADAT1, KRT5, SDC4, VAMP1, ELF1, PPP3CC,
BCL2A1, TSC22D1, GSPT2, TM9SF3, CRABP1, GUSBP3, HSPA5, OFD1, CLN8, SLC26A3, PARP12, YY1AP1, ERVMER34-1, CTNND1, TCF7, SFTPB, ZMAT3, COX4I1, GM2A, MYO1B, ITM2C, UBE2L6, LMNA, OAS2, PER1

Decreased expression (249):
ZDHHC6, RPS4Y1, CASP2, PLA2G2A, KRT19, FGFR3, AKR1C3, KDM5D, LOX, IGFBP5, CFI, CASP10, REG1A, IDH1, IMPA2, EIF1AY, LCN2, MDFIC, ZBTB18, CSRP3, PRDX2, GSTA1, WFDC2, DUOX2, GALNT12,
LUM, ASS1, ENPP2, IGFBP2, MN1, LMNB1, REG3A, OLFM4, BAD, DCK, MEIS2, FHL1, LYZ, CARMIL1, SELENBP1, NHERF1, NUSAP1, MAD2L1, SDC2, CHKB, PLCB1, EPHB2, CETN2, FBLN1, ACAT2,
CA9, PPP1R3C, DCXR, SLC6A8, ANPEP, RBM47, KIF20A, ALDH3A2, SUB1, CITED2, ACTB, SLC2A4RG, CHEK2, TNNT1, REG1B, RPA3, ALDH3A1, KLK11, UCP2, SERPINF1, HNRNPL, ACTC1, KRT13, PTGIS, NQO2,
PAX6, TMEM126B, RIDA, FOLR1, NREP, SLC25A14, TSPAN6, HBB, COMMD10, PRDX3, BCL11A, COL5A1, CKAP2, NPM3, SSX2IP, RAB25, RACGAP1, DLGAP5, SLC25A24, TFPI, MAT2B, PLTP, TMSB15A, GLUL, TSPAN7,
PMP22, SORD, ALOX5, RCN2, RERE, ITGA6, KANK2, IDE, TMT1A, SLC37A4, DOK5, PSMD10, TPM4, NNT, AKR7A2, SRSF1, ELN, NTS, SSBP3, LOXL1, PODXL, CRLF1, GET1, BBS1, DPYD,
SELENOP, IFT57, INSIG1, DCPH1, ID2, ALDH1A2, IDH2, RPS5, ANKS1B, ZNF443, HHEX, CNOT4, LMO2, TNFSF10, PRC1, MYO5C, FBXL5, FZD6, ABCB6, RESF1, LRBA, EFEMP1, TBC1D16, SLN, HNMT,
EPHX2, TGM2, RHOA, ALDH4A1, RNF130, GLOD4, B3GNT1, DAPK1, DES, LPAR6, STC1, FLOT1, MS4A6A, F13A1, RTN2, TOP2A, COL6A3, COL1A2, LRP5, NQO1, CP, DEFA6, DHCR24, RBBP4, GLUD2,
RAD51AP1, TBL1XR1, CDK1, ATAD2, EIF5A, RARRES1, NEK2, VBP1, CD99, PANK3, KIF1B, GJA1, HLTF, SMARCA1, SKP2, ANP32A, PSAT1, CALD1, CSTA, FAM3C, NR2F1, AUH, TMEM106B, CEP55, SERPINE2,
FCGBP, GPX2, ABHD10, DMBT1, QDPR, HS3ST1, FOXF1, ASRGL1, GARS1, RANBP1, EHBP1L1, CNOT8, SPTSSA, ACP3, PITX1, PDLIM3, B3GNT2, TRIB2, RXRA, MPP1, ITGB3BP, EIF2AK2, HEBP2, COL18A1, NIPSNAP2,
FABP6, DBP, TBL1X, UNC13B, GRAMD4, NYNRIN, CBX3, LTBP2, NEO1, S100A9, ZDHHC13, NFE2L2, SCD, TMEM158, PLBD1, LSS, HS2ST1, RHOBTB3, NCAPG2, SPC25, CRIP2, ZNF106, CCNG1, PELI2
